Set: CPC009 PC3 24H-BRD-K51443908-10.0
Species: Homo sapiens
Database: Enrichr library LINCS L1000 Chem Pert
Set type: genes differentially expressed after treatment with a drug or compound
Resource: https://clue.io/

Up-regulated or higher (73):
IL22RA1, GUF1, HS2ST1, ALDOB, ADAR, TPI1, APOA1, CEP72, CDKN2D, PMP22, HNRNPH3, DNAJC6, ITGB3, CAPN10, ST3GAL6, AKR1C2, DDAH1, ASGR2, ADH5, HBB, ATF1, DBP, B9D2, CLDN7, PTPN21,
CRY2, DLEC1, GULP1, EIF5A, MCM3, KCNK5, ATP8A1, CRTC3, ATXN10, CHMP1B, PNLIPRP2, SNCA, DNMT3L, STX1A, RARB, PMPCA, CCL17, FBXW10B, AKAP13, AKT1, EIF3M, AP3D1, APOE, GADD45B, APMAP,
BAZ2A, ARHGAP33, ACAA2, DSP, EPS8, PTGDR, APEH, ITGAE, ELK4, DBH, RASA1, SLC5A6, ARHGAP32, ATP2B1, NPBWR2, APEX1, NFATC3, NR2F6, GYS1, KIF2C, CNPY2, CDC14A, NOS3

Down-regulated or lower (15):
SLC19A4P, IFT74, PHGDH, CHIC2, ACAA2, RAI14, AKR1C1, DRP2, P4HA2, TERF2IP, CENPC, DENR, RFC2, COPZ1, APOC1
